Organism: Homo sapiens
Source: Harmonizome dataset LINCS L1000 CMAP Signatures of Differentially Expressed Genes for Small Molecules
Set type: small molecule perturbation
Association: gene-small molecule associations by differential expression of gene following small molecule perturbation
Measurement: gene expression by L1000 assay

Increased expression (47):
BCAM, NEDD9, BIRC3, MSMO1, 1060P11.3, ACTA2, FABP4, MUC1, FOLR1, EFEMP1, TFPI, RPL37A, FHL1, CLIC5, SPINT1, UPK3B, SERPINB9, RGS16, TNFRSF11B, CDH6, IGFBP3, ITGAV, ATF3, PLPP1, PALLD,
TPM2, H2AC6, WIF1, CDH1, HBB, EPAS1, FERMT2, PTGIS, COBL, SERPINA1, PRKCI, IDH1, BLVRB, TNNC1, SLC2A10, ID3, FKBP1B, NNMT, IL1R1, CP, ICAM1, STC2

Decreased expression (33):
ASF1B CALM1 CALML5 CCND1 CCNF CD44 CDC25A CDC6 CKS1B CXCR4 DKK1 DUSP6 FEN1 FOSL1 GINS2 H4C3 MCM10 MCM3 MCM5 MCM6 MCM7 MMP1 NCAPG NELL2 PHLDA1
PHLDA2 PLK1 RRM1 SDC1 SLC20A1 SUV39H1 TMEM158 TOP2A

Gene set: BRD-K37687095_AZD-8330_MDAMB231_24_h_3.33_um
